Gene set: SA-419021
Species: Homo sapiens
Database: Enrichr library LINCS L1000 Chem Pert Consensus Sigs
Set type: genes differentially expressed after treatment with a drug or compound
Resource: https://maayanlab.cloud/sigcom-lincs/#/Download

Up-regulated or higher (245):
ACTR3, ADAM19, ADAM9, ADAMDEC1, ADH1C, AFM, ALDOB, AMIGO2, ANGPTL3, ANO1, ANPEP, AOC1, APOA1, APOD, ARFIP1, ARHGDIA, ARMCX2, ARNT2, ATG3, ATMIN, ATP10D, ATRN, BASP1, BCHE, BLNK,
BOP1, CALD1, CAP2, CCK, CCNA2, CCNB2, CD79A, CD81, CD9, CD99, CDC20, CDC25B, CENPB, CENPU, CFHR4, CHGA, CHST15, CLEC11A, CLIC2, CLIC3, COL3A1, COL4A6, COMMD8, CRABP2, CRHBP,
CSRP1, CTNND1, CTSC, CWH43, CXCL13, CXCL14, CYBRD1, CYP2E1, CYP3A5, DCTD, DEFA5, DEGS1, DEK, DGKZ, DIO2, DIRAS3, DLK1, DNASE1L3, DPYD, DRAP1, ECI2, EFEMP1, EFHD1, EFHD2, EGR3,
EIF1AY, EPHB2, EREG, ERLIN2, ESPL1, ESR1, EXT1, EZH2, F12, F2R, FABP1, FAM3C, FCER2, FGL2, FJX1, FOXF1, FRG1, GALNT7, GBP1, GC, GLIPR1, GNAS, GNG12, GPR88, GRB14,
GREB1, GSDME, HLF, HMGB1, HMGB2, HOPX, HOXB2, HOXB6, IGFBP2, IGFBP5, IL2RG, ITGAE, ITGB3BP, JCHAIN, JPT1, KCNN4, KCTD5, KLK6, KLK8, KRAS, LDLRAD4, LECT2, LIG1, LIMS1, LMO4,
LRRC17, LSM2, LY6E, LY6H, MAP1S, MAST2, MATN2, MAVS, MAZ, MDK, MEX3D, MICAL2, MICU2, MIF, MREG, MRPL12, MRPL57, MS4A1, MT1E, MT1G, MT1X, MYH3, NAA15, NAV3, NECTIN3,
NELL1, NID1, NMU, NPY1R, NR2F6, NRGN, NSG1, NT5E, NVL, OGFOD3, OXTR, PALLD, PARP2, PCK1, PCNA, PDGFC, PDGFRA, PDLIM3, PDLIM7, PEG3, PHLDA2, PID1, PIN1, PLAGL1, PLAT,
POLE2, PON1, POU2AF1, PRDX4, PRSS8, PSMB6, PSMG1, PTTG1, RAD23B, RAPGEF4, RBM3, RBM42, RBP1, REG3A, RFC3, RGS4, RIMBP2, RIN2, RNF167, RNH1, RRS1, RTN2, SCG5, SCGB2A2, SCML1,
SCN3A, SI, SLC26A3, SLCO1B3, SMPX, SP3, SPEN, SPRR1B, SRGN, SST, STAP1, TBCB, TCF21, TCL1A, TFAP2A, TGFB1, TGFB1I1, THBS1, TIMM22, TLN1, TLR4, TMEM158, TMEM176B, TMEM177, TMX4,
TNFSF4, TNNI1, TNNT1, TSN, TSPAN12, TUBA1A, TXNDC9, TYMS, UBE2S, UFSP2, UGT2B17, VDR, VIM, VNN1, WDR1, WT1, ZBED2, ZNF146, ZNF177, ZWINT

Down-regulated or lower (246):
ABLIM1, ACKR1, ADIRF, AGT, AKR1C1, AKR1C2, AKR1C3, ALDH3B1, ANGPT1, APLP2, APOL2, APOLD1, AQP1, AQP3, ARHGAP32, ARHGEF6, ATP1A2, ATP5MG, AUTS2, BAG1, BCAP31, BEX1, BHLHE41, BPI, C1R,
C1S, C3, C5, CADM1, CAMP, CCL20, CCN5, CEACAM6, CEACAM8, CES1, CFD, CHEK1, CHI3L1, CHI3L2, CHMP4A, CHN1, CHRDL1, CIB1, COL15A1, COXFA4, COXFA4L2, CP, CREM, CRISP3, CRYAB,
CRYBG1, CSNK1E, CSRP2, CSTA, CTSH, CX3CR1, CXADR, CXCL1, CXCL5, CXCL6, CXCL8, CYB5A, CYP4B1, DDAH1, DDIT4, DEFA4, DHCR24, DHRS3, DIAPH2, DKK1, DLAT, EDNRB, EGFL6, ELANE, ELN,
ENO2, ENPP4, ERCC5, ESRP1, FABP7, FAM107A, FBXO2, FEZ1, FGF13, FGG, FMO2, FOXC1, FOXN3, G0S2, GALNT12, GAREM1, GDF15, GPC3, GPM6B, GPX2, GPX3, GSTA1, HACD1, HBEGF, HERPUD1,
HILPDA, HK2, HMGCS1, HMGN3, HMOX1, HP, HSD17B7, HSPA1A, HSPB8, ICAM1, ID1, IDE, IL6, IMPA2, INSR, IRS2, ITGA6, JOSD1, KCNJ15, KRT13, KRT19, KRT5, LCN2, LGMN, LIMCH1,
LOX, LPCAT1, LSM5, LTF, LYZ, MAP7, MAST4, MCAM, METRN, MGP, MKNK2, MLLT10, MOAP1, MOCOS, MPC2, MXRA5, MYO1B, NAMPT, NCK1, NDN, NDNF, NDRG1, NEBL, NFATC3, NGRN,
NMB, NMRK1, NOTCH3, NR4A1, NR4A2, NRCAM, ORM1, OSMR, P3H2, PBX3, PCDH17, PDE4D, PELI1, PERP, PHC1, PHIP, PIR, PLLP, PLTP, PMP22, PPL, PRDX2, PRKX, PTPRM, PVALB,
RAPGEF5, RBMS1, RHOB, RNASE3, RNF128, RNFT1, RRAGD, S100A10, S100A12, S100P, SCD, SCGB1A1, SERPINA1, SERPINA3, SERPINB3, SERPINB4, SERPINB5, SFTPC, SGK1, SH3YL1, SKAP2, SLC2A3, SLC39A8, SLC7A6, SLC9A6,
SLCO3A1, SOD2, SORBS1, SORBS2, SPATS2L, SPINK1, SPP1, STC1, STK26, STOM, STX3, SVEP1, SYNE2, TACSTD2, TAX1BP1, TCF7, TCN1, TENT5A, TF, TGFBR3, TLK2, TLR2, TM4SF1, TMEM47, TMT1A,
TNFSF13, TP63, TPPP3, TPSAB1, TPSB2, TRIM29, TSPAN13, TSPYL5, TYROBP, UBE2A, UBE4A, UCHL1, UPK3B, VWF, WFDC1, WFDC2, WIF1, ZHX2, ZNF394, ZNF423, ZNF586
